Organism: Homo sapiens
Source: Harmonizome dataset Carcinogenome Chemical Perturbation Carcinogenicity Signatures
Set type: small molecule perturbation
Association: gene-small molecule perturbation associations by differential expression of gene following small molecule perturbation
Measurement: gene expression by L1000 assay

Increased expression (12):
UBQLN2 ADAM10 AGR2 HBA1 SATB1 GRB10 TCTN2 GSTZ1 ZNF835 PECR TECR ZNF528

Decreased expression (13):
- AKT1 (AKT serine/threonine kinase 1)
- HSPA8 (heat shock protein family A (Hsp70) member 8)
- COG7 (component of oligomeric golgi complex 7)
- YME1L1 (YME1 like 1 ATPase)
- ATG3 (autophagy related 3)
- ATF5 (activating transcription factor 5)
- WAC (WW domain containing adaptor with coiled-coil)
- TRMT2B (tRNA methyltransferase 2B)
- GTF3C1 (general transcription factor IIIC subunit 1)
- NGRN (neugrin, neurite outgrowth associated)
- SCNN1B (sodium channel epithelial 1 subunit beta)
- BASP1 (brain abundant membrane attached signal protein 1)
- GDI2 (GDP dissociation inhibitor 2)

Set: CRCGN017_MCF10A.TP53.M_24H:L08
acrylonitrile 38.09 um perturbation at 24 h in MCF10A.TP53.M (Carcinogenome)
